XMD-885
Homo sapiens, Enrichr library LINCS L1000 Chem Pert Consensus Sigs

Set type: genes differentially expressed after treatment with a drug or compound
Resource: https://maayanlab.cloud/sigcom-lincs/#/Download

Up-regulated or higher (241):
ABCD3, ACOT7, ACSL3, ADAM9, AGTPBP1, AKIRIN1, ALDH2, ALDOC, AREG, ARG2, ARL3, ATG101, ATP5IF1, ATP6V0D1, ATP6V1D, ATP6V1G1, BEX1, BMP4, BNIP3L, BPGM, BPHL, BTBD3, BTG2, CADM1, CAPZA2,
CASP2, CD9, CDC37L1, CDO1, CEMIP2, CETN2, CGRRF1, CHST15, CKS2, CLP1, CLU, CNOT4, COQ10B, CORO1C, COX7A1, CPNE3, CRK, CTR9, CTSZ, CYB5A, CYB5R1, DAAM1, DCTN3, DDX3Y, DESI2,
DHCR7, DMAC2L, DNAJB1, DNAJB9, DNAJC6, DPYSL2, DSP, DUSP14, DUSP5, DUSP6, DYNC1LI1, DYRK3, EAF2, EGR1, EGR3, EIF1AY, ELOC, ELOVL5, ENC1, ETNK1, EZR, FADS3, FBXO2, FDX1, FILIP1L,
FIS1, FKBP1B, FOSB, FUCA1, G0S2, GABARAPL2, GDE1, GEM, GJA1, GLA, GLRX, GNS, GPX3, GRHPR, GSTM3, GTF2A2, GTF2B, HHEX, HIGD1A, HILPDA, HSD17B12, HSPA1A, IDI1, IER3, IFI27,
IFI6, IFT25, INSIG1, ISG15, JAK1, JPT1, KCTD12, KDM5D, KPNA2, KRT23, LGALS3, LIPA, LIPG, LSM1, MAGED1, MAN2A1, MAP1LC3B, MICB, MOSPD1, MSMO1, MTCL1, MYCBP, MYOT, NAGK, NAT1,
NDNF, NEDD9, NEU1, NR4A1, NR4A2, OAT, ODC1, OPN3, ORMDL2, OSTF1, PAPSS1, PCMT1, PCYOX1, PDE6D, PDLIM3, PDPK1, PEG10, PELI1, PFKFB3, PHLDA2, PHTF2, PIK3C2A, PIKFYVE, PLS1, PNP,
POLR2L, PPM1D, PPP1CC, PRDX1, PRKAR2B, PSMC2, PSMD12, PSME4, PTGDS, PTS, RAB11FIP1, RAB1A, RAP1GDS1, RAPGEF2, RCOR1, RGS2, RHOB, RMC1, RNF103, RPS4Y1, RRAGC, S100A8, SC5D, SCGB2A1, SELENOT,
SERINC5, SERPINA5, SERTAD3, SFRP4, SLC12A2, SLC19A2, SLC25A4, SLC25A44, SLC30A1, SLC9A6, SMYD3, SNAP23, SNRK, SNRNP25, SPA17, SPINK2, SPTSSA, SQLE, SSR3, STK10, STK17A, STX12, STXBP1, TBPL1, TEX2,
TFRC, THEMIS2, TIGAR, TIMM17A, TIPARP, TLR4, TM7SF2, TMEM41B, TMEM50A, TMEM50B, TMEM70, TNFRSF12A, TOB1, TPST2, TRAPPC4, TSPAN13, TSPAN5, TUBA1A, TUBB2A, TUBB2B, TUBB3, TUBB4A, TUBB4B, TUBB6, TUFT1,
TXNDC9, UBE3C, UBE4A, UCHL3, UGCG, USO1, USP7, VRK1, WASHC4, WDR47, WDR7, WWC3, YME1L1, YPEL5, ZBTB18, ZNF331

Down-regulated or lower (244):
A2M, ABCC3, ABCC4, ABLIM1, ADCY7, AKT3, ANK2, ANP32B, ANPEP, APOL1, APOL6, AQP3, ARHGDIB, ATF4, ATP5MC2, AUTS2, BHLHE41, BTN3A2, BTN3A3, C1R, C1RL, C1S, CBR3, CBS, CCDC86,
CCNB1IP1, CCR7, CD1A, CDKN2C, CEACAM5, CEACAM6, CEP70, CFB, CHAC1, CHL1, CHN1, CLDN8, COL3A1, COL6A1, COL6A2, COL6A3, COL9A2, COMT, CRISP3, CRTC3, CRYBG1, CX3CL1, CXCL14, CXCL5, CXCL6,
CXCL8, CYB561, CYBRD1, CYP1A2, DAXX, DCTD, DEFB4A, DHRS7, DNAJC12, DNPH1, EEF1AKMT3, EGFL6, EHF, ENPEP, ERBB2, ESRP1, EXOSC8, F12, FAIM, FANCL, FARP1, FKBP10, FMO1, FMO2, FPGS,
FSCN1, GAL, GALNT12, GBP1, GBP2, GOLGA8A, GPA33, GPR171, GRAMD1C, HACL2, HGS, HIGD2A, HMGA1, HMGCS2, HOPX, HOXB7, HOXC4, HOXC6, HSD17B11, HSF1, HSPB1, ICAM3, IGF2BP3, IKBKE, IKZF1,
IL15RA, IL7R, IRAK1, ITK, JADE2, KAT2A, KCNN4, KEAP1, KLK10, KRT17, LAD1, LETMD1, LMNB1, LOX, LPAR1, LRFN4, LRP5, LRRC41, LY6D, LY75, MAGEA3, MAGEA6, MAGI2, MAP3K5, MAP7,
MARCKS, MAST4, MAZ, MCF2L, MCM2, MCM5, MEIS2, MGLL, MINDY1, MLPH, MRPS2, MTA1, MTMR11, MUC16, MXRA5, MZT2A, NAV2, NBN, NME4, NMI, NPDC1, NPEPL1, NPIPA1, NPR1, NUP62,
OGT, OPHN1, P4HTM, PAN2, PBX1, PCBD1, PCOLCE, PDGFRA, PDLIM2, PDZK1IP1, PDZRN3, PERP, PGGHG, PHGDH, PI3, PIEZO1, PIM1, PLAC8, PLBD1, PLK1, PLPP2, PLSCR3, PLXNB1, PLXNB2, POSTN,
PPIF, PRKCA, PRSS21, PSAT1, PSCA, PSMB8, PTGER2, PTX3, PYCR1, QTRT1, RAB25, RAD23B, RARRES1, RASGRP1, RASIP1, RCN1, RFTN1, RGS1, RGS5, RHOBTB3, RNF167, RPL10, SAMSN1, SCD5, SERPINB2,
SLC19A1, SLC2A10, SLC2A4RG, SLC39A8, SLC3A2, SLC44A4, SLC4A4, SLC75A1, SLC7A1, SLC7A11, SLCO1B3, SORBS3, SORL1, SPATA20, SPATS2L, SPINK5, SPINT1, SRC, SRRM2, STAT6, TARP, TCERG1, TFPI2, TGFB1I1, TM4SF1,
TMPRSS2, TNFAIP2, TP53, TPBG, TRAF1, TRIM14, TRIM29, TRIP6, TSPO, TYRP1, UBA7, UQCRH, VPS28, WFDC1, WNT5A, XBP1, ZNF512B, ZNF532, ZNF83
